Set: aklomide
Species: Homo sapiens
Database: Harmonizome dataset LINCS L1000 CMAP Chemical Perturbation Consensus Signatures
Set type: small molecule perturbation
Association: gene-small molecule associations by differential expression of gene following small molecule perturbation
Measurement: gene expression by L1000 assay

Increased expression (281):
CRYBB3, CC2D2B, ZNF37BP, SSPN, PIN4, LDLRAD4, MTNR1A, ZNF639, TRPM8, SRRD, OR2B6, SNRPA1, RAB40AL, COQ7, STAG3L4, ESR2, SMURF2, SYNJ2BP, SMS, CCZ1B, ABCB7, MDM4, FAT1, DRC8, MCM6,
TRMU, GRIA3, POPDC2, EIF1AX, ESRRG, PTGER1, SLC4A8, CPVL, LAMA1, SNRPD3, SDR39U1, INVS, QTGAL, GCAT, TMEM51, TMPRSS2, KAT2A, FBXO4, TBX4, TTC12, ADGRF1, PHB1, ZFP2, GRK3, CIB1,
OPRM1, PRMT3, MCM5, FCF1, MID2, CPLX2, PFKFB4, PPARGC1A, IGFBP7, NUP43, PPIEL, MOBP, HEXA-AS1, PMEPA1, TAS2R9, CENPM, NEK4, TMC5, COL8A2, EBNA1BP2, MAP4K3, DPY19L2P2, GSTT2, RRP7A, DENR,
PGK1, PRPF39, TECTA, RNFT2, PPY2P, TFB1M, NEIL1, NOX4, SULT1C2, KLHL23, TNFAIP2, B3GAT1, CHN2, SIGLEC15, FBXO22, GGT1, ETNK1, CRIP1, PSMA4, SCIN, GRAMD4, DARS1, ADM, IL20RA, PPARD,
HOXB13, ZIC4, HIF1A, PCDH11X, GLB1L2, CEMIP, MIR9-1HG, DNAJC10, GNA12, ODAM, CEP83, NPY2R, EPM2A, LRP5L, VEZT, CCDC88A, CYP2U1, PHKA1, NSUN5P1, FAM76A, ACSF2, MRE11, SLC38A6, NIPSNAP2, RAI14,
CREB5, PGGHG, MCAT, SEC14L1P1, MPG, PLA2G6, FBXW10B, MRPL40, DCAF4, SCO2, XPO6, RERGL, SHC3, RPGRIP1L, KRTAP1-3, POGLUT1, PPP3CC, MINAR1, GRM3, SLCO1C1, PCNX2, DET1, DYM, HAPLN1, OSBPL7,
F2RL3, GEMIN8, SNX13, NBEA, METTL22, ACVR2B-AS1, IKBKE, CEP295, ANXA2P2, FXYD2, CEP170, C5AR2, TPI1, TXN2, THAP7, IFT22, ANKRD1, SPATA31F2P, PRKAA2, PITPNB, AKT3, WDR25, H2AJ, GPRC5A, HTR7P1,
METTL1, LY6G5C, WDR73, PRPS2, RWDD2A, TIMM9, LINC01278, SC5D, FAIM2, NTHL1, GALR1, NPIPB3, TMC7, SH3TC1, COL4A3, TMEM223, SLC49A3, NDUFA6, APPL1, H1-0, ZNF177, LINC01565, ZNF112, GPR157, APRT,
BDNF, VEGFA, TM7SF3, CBX3, DDC, OR7C1, SORCS3, MOG, ZDHHC4, TRAPPC12, KLF3-AS1, ATP8B1, CT55, ANKH, CDKN2AIP, MAGI2, CSE1L, HEMK2, PDX1, BCS1L, AIMP2, FAM168A, MZT2A, CTPS2, RNF186,
CWH43, UQCR10, IGF2BP1, TMEM80, TMEM63A, MAGEB1, UCN, SLIRP, PGAP4, PMFBP1, NUP210, HSD3B1, SYTL2, SCAF4, UPK3A, DDT, ENTR1, ABCC9, CDCP1, TSHR, TM4SF1, ACOT9, GABRA4, C11orf71, PAN2,
CTAGE11P, FAM131B, FHIT, UBASH3A, RUNX2, CLPS, TAGLN, TCEAL1, CLGN, LMAN1L, MXRA8, CDKN2A, CIAO1, PAIP1, EXOSC4, TMEM106B, MATCAP2, CNOT7, RAD51D, FBXW12, DZIP1, GLRB, PPP1R14B, KRTAP4-7, ANKRD6,
ZNF76, CRCP, COA3, FZD3, TRPC1, UBE2D4

Decreased expression (253):
ELF1 CSDE1 FGF23 HSP90AB1 FRAT1 RPL11 XIAP CADM3 TXNIP MMP10 MPHOSPH10 CLEC1B MXD1 HDAC3 SERPIND1 EYA3 KDM2A RPL23A PJA2 PDE7B SERPINB10 ANKS1A FGA CAND1 CCND3
GSTA1 RS1 HIPK1 RPL3 DHX38 F3 HBZ PPIA IL12RB2 DNASE2 NHLH1 ELK1 MAGEL2 ADCYAP1 ARHGAP19 TFPI TFG ORM1 TNFSF18 NTRK1 ENTPD7 IL6ST CACNG5 CNNM2 SLC6A2
PCDHA3 IL21R MAML1 FMO2 SPAG6 STOM UBXN7 YES1 PROSER1 SPANXD RPS20 SLAMF7 AQP1 PRRC2B LMTK2 IRGQ RPL19 GML OSBP GTF3C4 SUMO1 KIFAP3 GRIN2A PCBP1 DYRK1A
ATG13 NFYA HBBP1 SNRK DGCR11 RPL7A C4BPA C2orf68 RPL24 ACRV1 ADARB2 RPS6 RPL28 ITIH2 HP ADAMTS7 CDK5RAP2 GNAI3 ELL SLC35E2B GPR107 SOX10 RAB35 STX11 FOXN3-AS2
BCKDHA SERPINA6 ATP1A1 ST7 MTHFSD FRYL SIAH2 HLA-B KCNC3 OTC STXBP1 TUBB1 ZFAND3 PSMD5 BHMT2 UBE4B CALB2 NTS NAB2 PLAA ANKHD1 ZFP36 PTGS1 UBE2S CBFA2T3
MMP26 DRD5 GRHL2 PPP1R10 CBLN1 NSD3 TOB2 PIK3R4 ZC3H13 THRB TDO2 UPF1 ASH1L NRG1 QRICH1 SEC14L1 B2M SIK2 ART4 SELENBP1 OR2S2 GLS2 TRAPPC10 TSHB CITED2
ARNT RAD21L1 IL15RA ERCC5 AANAT PTENP1 SLC22A1 CYSLTR2 MTUS2 BTN2A3P CFL1 UBE2V1 VPS39 CES1 EIF1 ITPKB TTR KLHDC10 SERPING1 RSRC2 CSHL1 FKRP BORA TFAP2A RHCE
DERL1 GANAB RMC1 ZNF394 RNF146 ZNF814 DISC1 WASF2 TCL6 MAML3 CYP2C9 IL33R RPS24 SLPI SYT2 ROS1 FGF9 AGT AGER ASCC3 EML2 PLEKHO2 AKR1C2 MAPK14 APOB
GATA1 FEZ1 YIPF3 DUSP11 GH1 SFTPD FGG RARG SAA4 DSC2 SOX5 ZNF460 ARID3B TSHZ2 VSNL1 GJB5 GCC1 KIAA0513 SEM1 CALY KIFBP MEST PAFAH1B1 STAT3 FGB
ELAVL1 H6PD MAN1A2 YKT6 ATP5F1B FOXO1 EPHX1 SNIP1 DPF2 CSNK1G1 RFX3 RPL35A PHF24 MPPED1 B4GAT1 BICRA MAPK8 GIGYF2 C2 YTHDF2 BCL6 CHERP PCDH17 ZBTB5 LAX1
ZNF212 UBE2Q1 HOXA4
